BRD-K52459643_-666_HEPG2_6.0_h_10.0_um
Homo sapiens, Harmonizome dataset LINCS L1000 CMAP Signatures of Differentially Expressed Genes for Small Molecules

Set type: small molecule perturbation
Association: gene-small molecule associations by differential expression of gene following small molecule perturbation
Measurement: gene expression by L1000 assay

Increased expression (33):
- 1060P11.3
- C1S (complement C1s)
- CD74 (CD74 molecule)
- CENPU (centromere protein U)
- CES1 (carboxylesterase 1)
- CFB (complement factor B)
- CPM (carboxypeptidase M)
- CRISP3 (cysteine rich secretory protein 3)
- CTSS (cathepsin S)
- CXCL2 (C-X-C motif chemokine ligand 2)
- DEFB1 (defensin beta 1)
- EGFR (epidermal growth factor receptor)
- ESR1 (estrogen receptor 1)
- GALC (galactosylceramidase)
- GUCY1B1 (guanylate cyclase 1 soluble subunit beta 1)
- HLA-DRA (major histocompatibility complex, class II, DR alpha)
- IGFBP7 (insulin like growth factor binding protein 7)
- IGL (immunoglobulin lambda locus)
- ITM2A (integral membrane protein 2A)
- JCHAIN (joining chain of multimeric IgA and IgM)
- KYNU (kynureninase)
- LCN2 (lipocalin 2)
- LGALS3 (galectin 3)
- MXRA5 (matrix remodeling associated 5)
- OAT (ornithine aminotransferase)
- PFN2 (profilin 2)
- PPP1R3C (protein phosphatase 1 regulatory subunit 3C)
- PTPRC (protein tyrosine phosphatase receptor type C)
- RGS1 (regulator of G protein signaling 1)
- SCGB1D2 (secretoglobin family 1D member 2)
- SLC11A2 (solute carrier family 11 member 2)
- SLC39A6 (solute carrier family 39 member 6)
- SOX9 (SRY-box transcription factor 9)

Decreased expression (52):
- AKAP12 (A-kinase anchoring protein 12)
- APOE (apolipoprotein E)
- ARPC4 (actin related protein 2/3 complex subunit 4)
- BHLHE40 (basic helix-loop-helix family member e40)
- C6orf62 (chromosome 6 open reading frame 62)
- CANX (calnexin)
- CD24 (CD24 molecule)
- CHGB (chromogranin B)
- CLIC4 (CLIC family member 4)
- COPA (coat protein complex I subunit alpha)
- DBN1 (drebrin 1)
- EIF2S3 (eukaryotic translation initiation factor 2 subunit gamma)
- EIF5A (eukaryotic translation initiation factor 5A)
- ELAVL1 (ELAV like RNA binding protein 1)
- ENO1 (enolase 1)
- EPAS1 (endothelial PAS domain protein 1)
- EZR (ezrin)
- FKBP5 (FKBP prolyl isomerase 5)
- FKSG49 (hepatocellular carcinoma-associated antigen HCA25b)
- FN1 (fibronectin 1)
- FOLR1 (folate receptor alpha)
- GCH1 (GTP cyclohydrolase 1)
- HACD3 (3-hydroxyacyl-CoA dehydratase 3)
- IFRD2 (interferon related developmental regulator 2)
- IKZF1 (IKAROS family zinc finger 1)
- ITGB4 (integrin subunit beta 4)
- KCTD12 (potassium channel tetramerization domain containing 12)
- LOX (lysyl oxidase)
- MARCKS (myristoylated alanine rich protein kinase C substrate)
- MAT2A (methionine adenosyltransferase 2A)
- MCL1 (MCL1 apoptosis regulator, BCL2 family member)
- NEBL (nebulette)
- PAX5 (paired box 5)
- PLEC (plectin)
- PRKAR1A (protein kinase cAMP-dependent type I regulatory subunit alpha)
- PTBP1 (polypyrimidine tract binding protein 1)
- PTPRO (protein tyrosine phosphatase receptor type O)
- RPL36 (ribosomal protein L36)
- SCARB2 (scavenger receptor class B member 2)
- SNU13 (small nuclear ribonucleoprotein 13)
- SORL1 (sortilin related receptor 1)
- SPTBN1 (spectrin beta, non-erythrocytic 1)
- TFF1 (trefoil factor 1)
- TGFBR2 (transforming growth factor beta receptor 2)
- THBS1 (thrombospondin 1)
- TMEM259 (transmembrane protein 259)
- TMPRSS2 (transmembrane serine protease 2)
- TOMM20 (translocase of outer mitochondrial membrane 20)
- TP53 (tumor protein p53)
- TPP1 (tripeptidyl peptidase 1)
- VCAN (versican)
- ZFP36L2 (ZFP36 like 2 zinc finger CCCH-type)
